Down-regulated Soluble Proteins In Cerebellum Of 8 Wk R6/2 Mice PXD004973
Mus musculus, Enrichr library HDSigDB Mouse 2021

Set type: gene signatures collected for Huntington's disease research
Resource: https://www.hdinhd.org/

Genes (317):
Haus1, Elf3, Tspan2, Fam169a, Acsl6, Pcyt2, Set, Endod1, Cdk8, Rtn3, Ccsap, Snrnp40, Fbxl19, Rmdn3, Mpp3, Sdc3, Isy1, Flot2, Grid2, Sv2c, Bloc1s5, Camk2d, Shank1, Pcmt1, Bsn,
Rsph4a, Eif4e, Gad2, Dync1i2, Ppp6r1, Cdk19, Unc119b, Tns2, Nfasc, Asphd2, Lrp2, Cbx1, Cyb5b, Rpp14, Slitrk2, Dnajc6, Stxbp6, Klhl22, Rbm14, Bclaf1, Adgrg1, Carhsp1, Prrc2a, Gnai1, Rraga,
Pdxp, M6pr, Vcan, Hacl2, Ahsg, Vapa, Nsdhl, Txlng, Fndc3b, Mark3, Hspg2, Git1, Clpb, Snrpg, Rhoa, Angel2, Mfsd6, Pgls, Twf2, Mrps14, Nup153, Nup35, Xpr1, Fabp5, Dynlt3,
Txnrd2, Eml1, Gpsm1, Tle5, Tra2a, Edem2, Dzip3, Dbn1, Cstf2, Htra2, Gdap1l1, Ptrh2, Rabif, Kcnab2, Sirpa, Eef1d, Grk2, Hmgcs1, Sowahb, Slirp, Syt12, Fbxo3, Rtn4, Hmgb2, Hook3,
Pla2g6, Cope, Nme3, G3bp2, Tmem169, Tns3, Esyt2, Gpc1, Alg9, Hnrnpa3, Pcdha10, Cdh13, Scrn1, Gng10, Wipf1, Spag9, Sptbn2, Srsf3, Immt, Add1, Aqp4, Papss2, Chchd6, Fus, Pcp2,
Axl, Dcun1d2, Atp6v1a, Naxd, Nae1, Kctd12, Ccdc92, Cacna2d2, Dnph1, Rras, Uchl1, Sec13, Map3k15, Fam162a, Tpm1, Phactr4, Cc2d1b, Apobr, H2az1, Cd99l2, Aldoa, Csnk2a1, Ahnak2, Parp12, Phyhip,
Agap1, Rell2, Ywhag, Septin3, Nr2c1, Hagh, Ntrk2, Vamp3, Dgkz, Batf, Dbi, Pdxk, Cacna1g, Clvs1, Hmgb1, Dlg3, Msra, Nrbf2, Mlxipl, Crk, Ncor2, Btd, Acat2, Dag1, Sec22b,
Hnrnpk, Cops8, Mtss2, Cbs, Smc5, Rbm5, Sf1, Brk1, Zswim8, Exog, Cryz, Cadm3, Eif1, Lpcat4, Cryzl1, Cadm4, Slc8a2, Dpysl4, H2az2, H2ax, Reep4, Sltm, Ddx6, Eif3c, Cadm2,
Get3, Pura, Snap91, Grm4, Kdg4, Cx3cl1, Plin3, Hnrnpa1, Ppp1r17, Iqsec2, Agfg1, Pgd, Bcl2l13, Igf2bp3, Armc6, Lxn, Arrb1, Aspa, Rae1, Tubb4a, Mef2d, Dennd11, Slc44a1, Igsf8, Hint1,
Pxmp2, Gls, Spout1, Lin7a, Phactr1, Cdc42, Ppp1r16b, Qsox2, Hnrnpf, Gpatch4, Upf3b, Ndufb4, Picalm, Ppp2r2a, Adam9, Rbms1, Epha1, Spg21, Pin1rt1, Tmem266, Ablim1, Abi2, Ethe1, Ttll12, Vgf,
Ppp1r2, Bax, Igsf11, Dbnl, Ciapin1, Uros, Aldoc, Tmem106b, Alg2, Actc1, Llgl1, Sncb, Yap1, Tmem9b, Rnf214, Lyrm4, Ube2l3, Dnaja3, Ppp1r16a, Aimp1, Spag7, Ogfrl1, Actn1, Zyx, Smarce1,
Thy1, Pmpca, Dpysl5, Myadm, Rbm7, Ep300, Gda, Zbtb18, Hnrnpa2b1, Mff, Dnaja1, Dctn4, Fgg, Zgpat, Atp6v0c, Thrap3, Ahsa1, Hip1r, Acy1, Arf5, Prune2, Dctn6, Rock1, Srr, Ncdn,
Fam120a, Fyco1, Mrpl24, Plekhh1, Trmt1l, Clstn1, Cd38, Nt5c, App, Eif4h, Arhgap26, Prelid3a, Gskip, Magee1, Lsm12, S100b, Lurap1
